Organism: Homo sapiens
Source: Enrichr library LINCS L1000 Chem Pert
Set type: genes differentially expressed after treatment with a drug or compound
Resource: https://clue.io/

Up-regulated or higher (57):
ITPR1, COL10A1, ARL2BP, CD44, BIRC2, HEMK1, LAP3, SORBS3, UTP14A, C1orf35, EPOR, CDK10, CACNG4, ZNF83, ATP2C1, CACNG5, CEP76, PTK2B, CARMIL1, ASAP3, EDA, C1QA, ADH5, ZNF862, LINC00588,
CEP72, HOMER2, GLP2R, APBA1, TRIM13, NOTCH1, DR1, GTF2H3, CRTC1, HADH, ARID1A, GRWD1, ARHGEF16, GAP43, POU5F1P4, ZNF91, REEP5, BBX, XK, IKBKE, HNF4G, CYP51A1, IKBKB, AP1S1, NOS3,
ZNF821, HAUS5, SLC5A6, HIRA, FBXL12, ECEL1, B9D2

Down-regulated or lower (31):
- PRB1 (proline rich protein BstNI subfamily 1)
- ABCG1 (ATP binding cassette subfamily G member 1)
- ARSJ (arylsulfatase family member J)
- PRPF18 (pre-mRNA processing factor 18)
- ALDH9A1 (aldehyde dehydrogenase 9 family member A1)
- CALU (calumenin)
- FGF2 (fibroblast growth factor 2)
- CLEC1B (C-type lectin domain family 1 member B)
- FOXC2 (forkhead box C2)
- CCL18 (C-C motif chemokine ligand 18)
- CLEC2B (C-type lectin domain family 2 member B)
- DOCK6 (dedicator of cytokinesis 6)
- TMEM109 (transmembrane protein 109)
- GTF2E2 (general transcription factor IIE subunit 2)
- FBXO5 (F-box protein 5)
- NR0B1 (nuclear receptor subfamily 0 group B member 1)
- ADAMTS7 (ADAM metallopeptidase with thrombospondin type 1 motif 7)
- C14orf93 (chromosome 14 open reading frame 93)
- TMCO1 (transmembrane and coiled-coil domains 1)
- AFF4 (ALF transcription elongation factor 4)
- CCND3 (cyclin D3)
- LPGAT1 (lysophosphatidylglycerol acyltransferase 1)
- HUNK (hormonally up-regulated Neu-associated kinase)
- GAS7 (growth arrest specific 7)
- CTSE (cathepsin E)
- GFPT1 (glutamine--fructose-6-phosphate transaminase 1)
- LMX1B (LIM homeobox transcription factor 1 beta)
- C3 (complement C3)
- CCN2 (cellular communication network factor 2)
- ZNF329 (zinc finger protein 329)
- ALDOA (aldolase, fructose-bisphosphate A)

Set: CPC006 A549 6H-tl hras26 brd-k01877528-10.0
